Compound: isradipine
Species: Homo sapiens
Database: DSigDB
Evidence: expression signature from Connectivity Map microarrays

Down in HL60 cells (1):
HCAR3

Down in PC3 cells (2):
APP, CYP1B1

Up in PC3 cells (2):
- RCC1 (regulator of chromosome condensation 1)
- RAD23B (RAD23 nucleotide excision repair protein B)
